Set: Bisphenol A-100 mg/kg in Corn Oil-Rat-Liver-3d
Species: Rattus norvegicus
Database: Enrichr library DrugMatrix
Set type: genes differentially expressed in rat or human cells and tissues after a compound
Resource: https://ntp.niehs.nih.gov/drugmatrix/

Up-regulated or higher (258):
Acat1 Tars1 Nlgn2 Orm1 Pmpca Ivns1abp Baat Cyp3a23-3a1 Mrps5 Pabir1 Gk Proc Cdo1 Mgat3 Araf Hibadh Pecr Papss1 Enpp2 Mmp2 Cyb5a Ghdc Mrpl41 Timm8a1 Chordc1
Vdac3 Itih4 Pemt Gucy1b2 Gclc Ccl6 C17h6orf62-ps1 A2m Cyp3a18 Nae1 Aldh3a2 Arf4 Creg1 Adora1 Rai14 Psma4 Auh Ldhal1 Cela1 Rab29 Zfp36l1 Akr1a1 Faap24 Aldh6a1 Slc25a20
Bola1 Ssr2 Gstm1 Rdh10 Pnrc1 Rrp7a Rbp1 Glul Ywhah Dusp7 Cxxc5 Gdi2 Ugdh Zfhx4 Pld2 Cd14 Dync1i2 HSD3B Ccdc126 Med1 Clpx Tacr1 Ube2b Banf1 Zc3h15-ps3
Alb Ndufaf8 Isca2 Havcr1 Insig2 Aadac Cept1 Abi1 Fbxw5 Vtn Serpini2 Cpq Csad Chst10 Akr7a3 Ppp4r3a Sert1 Pyroxd2 Gldc Chmp5 Mrps16 Cyp51 Mtx2 Notch2 Ifngr1
Hadh Txnip Acadm Kmt2b Sult1a1 Lamp2 Fabp1 Gc Crot Tuba1b Itih3 Xpo1 Sorbs2 Selenop Bex3 Tfrc Chpt1 Pnp Pah Adora3 Aadat G6pc1 Ubqln1 Stt3b Cpt1a
Ddc Akr1c3 Fbxo9 Vrk3 Tgoln2 Ubl3 Tat Vps51 Crym Selenoi Dnmt1 Dhtkd1 LOC120101643 Katnbl1 Tmem256 Ninj1 Inhbe Cltc Dapk1 Pmvk Churc1 Fasn Kank1 Rps20 Rbis
Nptxr Ncoa1 Kcna2 Map2k5 Ctsc Glyatl2 Nfib Cd74 Pcbp1 Cyp2a2 Haao Rida Dio1 Shmt2 Mpc1 Mrpl43 Slc25a33 Rps8 Pcca Gsr Atp5mc3 Decr1 Bkgd Esd Selenof
Pcmtd2 Spon2 Popdc2 Tmt1a Acadvl Smim14 Diaph1 Mmgt2 Irf2bpl Tmub1 Cycs Hmgcs1 Atp6v1c1 Serp1 Psmc1 Serpina3n Lman1 Cxcl9 Icam1 Tln2 Perp Ccl22 Pigr Capn15 Osbpl9
Scn4a Smad5 Cyp1a2 Slc25a30 Plcd1 Cyp2c11 Rexo4 Timm21 Fabp7 Rnase4 Ephx1 Asic3 Src Kdm5b LOC120102456 C5l1 Atp5f1a Depp1 C13h1orf115 Egfr Ddx27 Nrep Cyp2c22 Pgap6 Mag
Cth Dusp2 Hmg20b Slc38a4 Pon2 Spp2 Gsta2 Usp14 Hrg Gda Stard7 Cyp2c6 Ctsh Sod2 Hnrnpk Ugp2 Fth1 Rbm8a Ddx6 Pck1 Vmp1 Mphosph8 Fahd2a Tmem176a Glod5
Acsl3 Nt5e Ankrd13c Adhfe1 Snw1 Hmga2 Acaa2 Nfe2l2

Down-regulated or lower (342):
Abcb6, Abcc6, Abcf2, Acaa1b, Acadl, Acads, Acly, Acox2, Acsl1, Acsl4, Acy1, Adam10, Adh1c, Adtrp, Agpat2, Agrn, Agxt2, Ahcy, Aif1, Akap4, Akr1c14, Alad, Amacr, Anapc11, Ang,
Angel2, Apcs, Apoa1, Apoa2, Apoc1, Apoe, Arf5, Arhgef3, Arl1, As3mt, Aspg, Atf3, Atp5mc2, Atp5pb, Atp5po, Avpr1a, Azgp1, Bag3, Bckdhb, Bri3, Bsg, Btbd2, Btg2, C18h18orf32, C1qa,
C1qb, C1qc, C4bpb, C9, Ca3, Calm2, Canx, Carhsp1, Cavin3, Ccdc80, Cd302, Cd36, Cd63, Cdip1, CES5, Cfi, Col4a1, Comt, Cope, Cops4, Copz1, Copz2, Coq7, Cox5a, Cox7b,
Cpb2, Cpn1, Crat, Crb3, Cuta, Cxcl1, Cxcl12, Cyp2e1, Cyp4f6, Dars1, Dctpp1, Ddhd1, Dgat2, Dhrs1, Dpp4, Dpys, Dus1l, Ebp, Eci3, Eef1b2, Eef2, Ehhadh, Eif2s1, Eif3g, Eif3h,
Emc3, Etfb, Ethe1, F5, Fads2, Fah, Fbp1, Fcgrt, Fcna, Fetub, Fgb, Fh, Fmo5, Fos, Ftcd, G0s2, Gamt, Gchfr, Gckr, Gdf15, Gjb1, Gnmt, Gnpnat1, Golga7, Grhpr,
Gsap, Gsta3, Gstp1, Gstt3, Hacd2, Hal, Hao2, Hdac1, Helz2, Herpud1, Hmgn1, Hp, Hpn, Hsd17b2, Hsd17b6, Hspa8, Hspe1, Htra1, Iah1, Ibsp, Icam2, Ier2, Igfbp2, Immt, Itpa,
Jkamp, Jpt2, Jtb, Jup, Kdelr2, Khk, Klkb1, Lamtor1, Lhpp, Lipc, Lmbrd1, LOC685548, Lrrc42, Lsr, Macrod1, Manf, Mat1a, Mcee, Mgmt, Mgst1, Mpdu1, Mpnd, Mrfap1, Mrpl15, Mrpl28,
Mrpl30, Mrps35, Mrps7, Msmo1, Mst1, Mtarc2, Mtch2, Mvd, Napa, Naxd, Naxe, Ndufa3, Ndufb10, Ndufb11, Ndufb7, Ndufb8, Ndufs7, Nedd8, Nipsnap3a, Nit1, Nit2, Nme3, Npc2, Npm1, Nr0b2,
Nsdhl, Nsmaf, Ntmt1, Nudt4, Nupr1, Osgin1, Oxa1l, P4hb, Papss2, Pbld1, Pccb, Pdia3, Pdia4, Pgam1, Pgap2, Phb2, Phpt1, Pitpnb, Pkdcc, Plaat3, Plg, Plin3, Plk2, Polg2, Pon1,
Ppa1, Prdx1, Prdx2, Prdx4, Prlr, Prodh2, Prph, Psma5, Psma6, Psmb10, Psmb3, Psmb7, Psmc4, Psmd2, Psmd5, Psme1, Psmg1, Pts, Pttg1ip, Pxmp2, Rab11a, Rab17, Rack1, Rarres2, Rcl1,
Retsat, Rexo2, RGD1561181, RGD1564906, RGD1565157, RGD1565889, Rhog, Rnaset2, Rnf139, Rnh1, Rpl10, Rpl10a, Rpl12, Rpl29, Rpl32, Rpl39, Rps10, Rps11, Rps15, Rps17, Rps19, Rps3a, Rps6, Rpsa, Rtcb,
S100a16, S100a4, Samm50, Sar1b, Sat2, Sdc2, Sdhb, Sec11a, Selenbp1, Selenow, Serf2, Serpina10, Serpina11, Serpina3m, Serpind1, Serping1, Sft2d2, Sgta, Shfl, Sigmar1, Slc22a18, Slc22a7, Slc25a3, Slc27a2, Slc39a8,
Slc40a1, Smpd1, Snrnp25, Sod1, Sparc, Srd5a1, Stap2, Stard10, Stmn1, Sub1, SULT1C1, Sult1e1, Sult2a1, Sumo3, Swi5, Tbca, Tfam, Thnsl2, Tle5, Tmbim6, Tmem14c, Tnfrsf9, Tpcn1, Tpt1, Trim28,
Tsc22d1, Tst, Txn1, Txndc15, Tyrobp, Ube2l6, Unc5a, Unc93b1, Urah, Urod, Uso1, Usp3, Vkorc1, Wbp1l, Wbp2, Zeb1, Zfp513
